# SNHG1 experiment 283

Organism: Homo sapiens
Source: LncRNA2Target, expression changes after lncRNA knockdown or overexpression

Genes that go up (289):
AJAP1, TEDDM1, OR5M8, DEFB133, ATP5F1A, FAM9A, VN1R4, NPTX1, DPEP2, DEFA4, ZNF853, PCDH17, OR11H4, MRPL2, SOX14, SLC17A1, PTCHD3, TMPRSS5, UGT2B4, PNPLA1, ZSWIM5, ZNF529, ITIH1, EYA4, FAM47B,
RNF150, CCR9, RNASE10, LRRIQ1, BMP2, GJA8, AADACL3, TMEM207, CIROZ, OR4K13, TLR2, NDST4, ACTL7B, CCNA1, OTX2, RNLS, MMP12, KIF2B, IL3, STK31, FRG2, OR8D2, HOXD13, ANKRD30B, TMEM74,
OCA2, SYNPR, CFAP77, BEND5, ADGRA2, ADAMTS18, FCRLA, PAPPA, SLC26A8, ZFY, CHST10, SLC67A1-AS, KCNJ2, CYP27C1, OR10J5, KRT38, HTR2A, KRTAP15-1, LRRN1, GAGE1, DNTT, OR5AK2, HHIPL1, NALCN, CFAP47,
CNKSR2, CLEC7A, CNRIP1, LPCAT3, MMP16, GLRA1, FOXN4, TMEM255A, ARMCX2, ANKRD46, UPP2, BRDT, TCF24, SLC7A3, CYP4A11, PXDNL, TOPAZ1, CPLX3, SPACA4, GPR88, DNAH5, YTHDC1, OR6F1, NCR2, REG4,
C1orf185, SYT10, NUDT10, AFAP1L2, DMRTA2, APOBEC3A, ZNF804B, TIPE2, DMRT2, RP1, KRTAP9-8, NPAS4, CCDC54, ARL4C, DEFA5, ANGPTL5, CNGA2, ELMO1, MICU3, GPR12, KRTAP21-3, ASB5, TAAR6, MYOC, LAMP5,
ALKAL1, BARX2, SCGB2A1, MMRN1, NEU4, PCDHA12, CD69, MTUS2, GPRC6A, HS3ST4, ESX1, SLC18A2, SLC6A16, PODN, ACTB, FOXD3, DDX53, ST18, WBP2NL, HGC6.3, PCDH8, PGBD5, SLAMF6, ADH1A, CPO,
ST8SIA2, HAPLN1, KRT40, OR9G9, EBLN1, GLP1R, OR5AN1, LCN10, LHX4, CETP, OR1S1, CELF2, SULF1, SDC2, PROK1, CLDN25, DEFB125, UGT1A8, RHAG, ZFP28, AFP, TMPRSS11BNL, TNFAIP6, SAGE1, GC,
OR14J1, GATM, DDX1, SLC36A2, PIP5K1B, CCL8, SPANXN1, ZNF90, PPP1R3C, C11orf16, NLGN4X, ZNF507, UNC5C, CXCL13, RHOJ, CFAP95, HCN1, NDRG3, TAS2R4, PTPN7, CDC5L, FSTL5, UNC5D, LYZL1, ZNF432,
PIANP, RAMP2, ODF1, MANSC1, PRL, CLEC9A, EMX2, LYZL4, SOX5, SPATA31D4, LOC100130451, MUC21, GALNTL5, LILRB2, CACNA1E, OLIG2, TBX5, HEATR9, DTHD1, CLVS2, F13A1, DNAJB3P, TEX47, PCSK2, PRICKLE2,
HPGD, TMIGD1, OR4C13, IBSP, CCDC140, OR52K1, PCDHA5, DMRTC2, ZBP1, TRMT9B, CRYAA, BMP3, ZNF385D, SLITRK2, SLC25A31, KIF25, CST9L, ELAVL3, KANK4, SFRP5, GPR141, OLIG1, CTXN2, DAPL1, OR10Q1,
OR6P1, IFNA14, CALN1, ITGB2, CATSPER4, FOXC2, SCP2D1, CSMD3, HFM1, WFDC11, B3GALT2, OPRPN, ARPP21, EDN2, TAS2R16, C14orf39, PCDH18, HTR1F, SCN9A, HS6ST3, GABRB1, HAND2, NPFFR2, STATH, EVC2,
OPRM1, OR5K3, PRAMEF14, MPPED2, MS4A3, LUZP2, LECT2, VWC2, AKAIN1, SALL1, SYT14, CT55, OR10K2, REG3G

Genes that go down (200):
CHRM1, PTPRZ1, PDGFRB, OAS1, NLRP7, POSTN, OR13J1, KRTAP3-2, SEMA5B, KLF1, EPHA10, IFI27, TBX1, SORCS2, TRIM48, RGS7, HEPACAM, C8orf88, NIBAN3, LMX1A, OBP2A, TRIM67, AK9, S100A7A, CBLN2,
KRT75, PAGE4, SLC2A10, C10orf105, MAGEB6, STYXL2, IHH, SPOCD1, CASP12, DAZ1, DOCK11, CTXN3, GAGE2B, CPEB1, BSPH1, HNMT, ACOT12, SPOCK1, GFRAL, HTN3, HLA-DRB4, ADGRG7, DMRT3, HTR1A, IFI6,
LSAMP, SOFU1, PKHD1L1, EPS8L3, KRTAP4-1, CCL2, TMSB4Y, IFNL1, NXPH2, STARD13, URAD, LINC01565, FAM170A, PYHIN1, ZC2HC1B, PRAMEF10, RNF175, CAMP, IL10, NXF2, MSMB, FABP12, LINGO2, CFAP300, SEPTIN4,
GRM6, GALC, ARMC2, CST9, SLC5A10, PRSS37, OR10A4, LYPD4, UBE2NL, SHF, TMEM176B, GASK1B, DLX3, TARP, CD1C, RPS4Y1, PTGER3, FAM174B, COL23A1, C10orf62, SNTG2, ANO5, SAMD9, PCDHB5, HOXB1,
GTSF1L, PASD1, ADGRV1, AFM, ADIG, WIPF1, OR6C74, CNR2, FRRS1L, KCNJ4, NAP1L2, PATE4, TRIM29, NPS, NMBR, ZNF287, RPRM, C10orf90, CIMIP4, COL5A3, ALOX5, HORMAD1, GYS2, KRTAP3-1, ADCY2,
CFAP206, C2orf76, FABP1, PKD1L1-AS1, SLC16A8, MEGF10, FCRL4, APCDD1, LINC03042, IL40, CD300LD-AS1, TIFAB, FRMD4B, ZNF705G, NPSR1, OR1L4, NHSL2, FOXR2, ZNF571, LARGE1, FMO2, S1PR1, DEFB123, CYSLTR1, OR5K1,
SLC5A1, ALX3, CDH6, DEFB121, GJA10, OR56A4, HSPB3, CPA5, OR1D5, GAP43, ST3GAL3, OR6V1, BANF2, TRAT1, PXT1, RORA, CHRNB3, CCM2L, LPAR4, SMIM5, SCCPDH, ADAMTS9, CLIC5, SPANXN4, CCL18,
SNRPN, C8A, PLSCR2, PRKAA2, KRT1, SIGLEC10, NELL1, NLGN3, PRX, DYNLRB2, GSC, CDC50B, TMEM225, OR10G9, OR4C46, HSPB9, NCALD, HTRA1, DPPA4, OR2W3, ACAP1, NPPA, WFIKKN1, DEUP1, KCNJ18
